CPC010 A375 6H-BRD-K85853281-10.0
Homo sapiens, Enrichr library LINCS L1000 Chem Pert

Set type: genes differentially expressed after treatment with a drug or compound
Resource: https://clue.io/

Up-regulated or higher (26):
ADCK2, AKAP13, APAF1, ATP2A3, C6orf62, CBLL1, CDKL3, CHCHD7, CYP1A2, DLEC1, EID1, GPRASP3, IER3IP1, IGF2R, IGFALS, ITGA7, LEPR, MRPL24, NPAS1, NR4A3, PRAME, RIPOR1, TG, TM4SF1, TNFRSF25,
XIST

Down-regulated or lower (79):
- ABCA5 (ATP binding cassette subfamily A member 5)
- ABCA6 (ATP binding cassette subfamily A member 6)
- ABCD2 (ATP binding cassette subfamily D member 2)
- ACAA1 (acetyl-CoA acyltransferase 1)
- ADH5 (alcohol dehydrogenase 5 (class III), chi polypeptide)
- ALX3 (ALX homeobox 3)
- AMACR (alpha-methylacyl-CoA racemase)
- APEH (acylaminoacyl-peptide hydrolase)
- APOOL (apolipoprotein O like)
- ARPC2 (actin related protein 2/3 complex subunit 2)
- ATG12 (autophagy related 12)
- ATXN7L1 (ataxin 7 like 1)
- AURKA (aurora kinase A)
- BCR (BCR activator of RhoGEF and GTPase)
- BHLHE40 (basic helix-loop-helix family member e40)
- BTG3 (BTG anti-proliferation factor 3)
- C2 (complement C2)
- CA4 (carbonic anhydrase 4)
- CARMIL1 (capping protein regulator and myosin 1 linker 1)
- CASP3 (caspase 3)
- CASP6 (caspase 6)
- CCHCR1 (coiled-coil alpha-helical rod protein 1)
- CCND3 (cyclin D3)
- CCR2 (C-C motif chemokine receptor 2)
- CDC25B (cell division cycle 25B)
- CEP68 (centrosomal protein 68)
- CLEC4M (C-type lectin domain family 4 member M)
- CLU (clusterin)
- COL11A2 (collagen type XI alpha 2 chain)
- COPZ2 (coat protein complex I subunit zeta 2)
- CTF1 (cardiotrophin 1)
- CYLD (CYLD lysine 63 deubiquitinase)
- CYP27B1 (cytochrome P450 family 27 subfamily B member 1)
- DERA (deoxyribose-phosphate aldolase)
- DICER1 (dicer 1, ribonuclease III)
- DNAJC24 (DnaJ heat shock protein family (Hsp40) member C24)
- DSG2 (desmoglein 2)
- DUS1L (dihydrouridine synthase 1 like)
- EDNRB (endothelin receptor type B)
- EED (embryonic ectoderm development)
- EML3 (EMAP like 3)
- ENSA (endosulfine alpha)
- FCER1G (Fc epsilon receptor Ig)
- FDFT1 (farnesyl-diphosphate farnesyltransferase 1)
- FKBP4 (FKBP prolyl isomerase 4)
- FOXA2 (forkhead box A2)
- FUBP3 (far upstream element binding protein 3)
- FUT3 (fucosyltransferase 3 (Lewis blood group))
- GATA4 (GATA binding protein 4)
- GNPDA1 (glucosamine-6-phosphate deaminase 1)
- GOLPH3L (golgi phosphoprotein 3 like)
- HCG4B (HLA complex group 4B)
- HDAC6 (histone deacetylase 6)
- HSPH1 (heat shock protein family H (Hsp110) member 1)
- ICAM1 (intercellular adhesion molecule 1)
- JADE2 (jade family PHD finger 2)
- JPT2 (Jupiter microtubule associated homolog 2)
- KAT6A (lysine acetyltransferase 6A)
- KLHL21 (kelch like family member 21)
- LPGAT1 (lysophosphatidylglycerol acyltransferase 1)
- MAPKAPK2 (MAPK activated protein kinase 2)
- MELK (maternal embryonic leucine zipper kinase)
- MIA2 (MIA SH3 domain ER export factor 2)
- NREP (neuronal regeneration related protein)
- NUS1P3 (NUS1 pseudogene 3)
- PSPH (phosphoserine phosphatase)
- RAC2 (Rac family small GTPase 2)
- RECK (reversion inducing cysteine rich protein with kazal motifs)
- RFX5 (regulatory factor X5)
- SH3BP5 (SH3 domain binding protein 5)
- SKIC2 (SKI2 subunit of superkiller complex)
- SMNDC1 (survival motor neuron domain containing 1)
- STAT3 (signal transducer and activator of transcription 3)
- TMCO1 (transmembrane and coiled-coil domains 1)
- TP53BP1 (tumor protein p53 binding protein 1)
- TRMT5 (tRNA methyltransferase 5)
- ZNF586 (zinc finger protein 586)
- ZNF783 (zinc finger protein 783)
- ZNHIT2 (zinc finger HIT-type containing 2)
